Cdk8 19 Senexin Tnf-Alpha GSE101628 1
Homo sapiens, Enrichr library RNAseq Automatic GEO Signatures Human

Study: GSE101628
Set type: genes differentially expressed between conditions of a GEO RNA-seq study

Up-regulated or higher (250):
PPP1R15A, PPTC7, KLHL5, EEF1A1, TGFA, ETS1, ZNF217, ZBTB21, IRAK2, ARTN, VEZF1, NUAK2, IFIH1, FOSL2, CXCL8, GADD45B, UBE2H, ELF3, NFE2L3, EDN1, CCL20, ZFP36L1, EFHD2, FHL2, MYC,
BHLHE40, FOXO3, SDCBP, KIAA0040, SLC12A7, DDIT4, N4BP3, PISD, KLF5, SMAD3, MYO1E, DDX21, BAZ1A, NRIP1, NFKB2, ABCF1, PMAIP1, MYADM, TXNRD1, MALT1, SEMA3C, TNFAIP2, ITGB8, IL4R, LDLR,
CLDN4, CUEDC1, CNOT12, TNFRSF10B, ID3, DDR1, NOCT, SAV1, BBC3, CAV1, TAP1, LRATD2, SEMA4B, TAF4B, CDC42EP2, TSPAN5, STEAP1, AZIN1, SLC2A6, CCDC9B, VCL, C11orf68, TANK, CCSER2, MAFF,
GADD45A, CFLAR, SQSTM1, BCL3, LURAP1L, SERPINA3, CCN1, GARS1, HLA-B, HELB, PDP1, HIVEP1, RELB, IER3, BIRC3, NFKBIE, SHB, SPEN, EHD1, SBNO2, SRF, SESN2, RFFL, SAMD4A, FGD6,
MACC1, ZFP36, S100A3, TSC22D1, LAMB3, EHF, B4GALT5, HOXB9, HIVEP2, IKBKE, B2M, BCAR3, ZC3H12C, FOSL1, XBP1, PLAU, CYP24A1, MMD, USP43, TRIB3, ADGRG6, VHL, ICAM1, WWC1, ZBED2,
BTG1, F2RL1, NAV3, RAB3IP, TAPBP, PLAUR, TRIM25, MET, OAS3, INSIG2, DUSP8, SLC52A3, TIFA, EFNB2, SLC38A2, SAT1, HS3ST1, TP53, SOCS2, JAG1, JUNB, ZBTB38, KRTAP2-3, KLF6, MIDEAS,
RP11-2C24.9, LIF, ELK3, NEDD4L, PHLDB2, SERPINB9, APOBEC3B, ALPK2, ZNF286A, TICAM1, IRF1, ATF4, RIGI, DRAM1, REL, MYEOV, PLK2, STC2, ANKRD33B, GPR37L1, AKAP12, THBS1, ATF3, TNFRSF9, C6orf132,
TRAF3, TNFRSF6B, GPRC5A, ABTB2, TEAD1, UPP1, TJP1, SLC7A1, TNFAIP3, TNFSF18, EPHA2, GJC1, SLC7A5, IFNGR2, NFE2L2, ECE1, CAV2, SLC16A9, BIRC2, RTKN, MB21D2, MID1, SERPINE1, EREG, CD83,
USP36, NUP153, IL6ST, KRT7, HMGCS1, DCUN1D3, MYH9, SINHCAF, SLC35F6, GPBP1, CDCP1, ERRFI1, PRICKLE3, TRIB1, PPARD, CDV3, NFKB1, NFKBIA, TMEM265, SDC4, DUSP5, NINJ1, CSF1, CXCL1, CYLD,
STX11, PDGFB, GRPEL2, ARHGAP29, SHROOM2, KLF4, EFNA1, F3, TRIML2, SIX4, TRIM16, TNIP1, RFX5, AREG, IRF2, TINAGL1, TES, UGCG, VXN, MSMO1, CHAC1, MBNL2, SMURF2, OPTN, IFNGR1

Down-regulated or lower (250):
ABHD6 AC010970.2 AC240274.1 ADM AHDC1 AKAP1 ALDH3A2 ANGPTL4 ANKRD50 ANLN ARC ARHGAP12 ARID5B ARL4D ARL6IP1 ARMC7 ATF5 ATF7IP ATOSB ATXN7L3 AURKA AXIN2 BAG3 BAIAP2 BCORL1
BDNF BMP4 BRD2 CALM1 CAMSAP2 CARD10 CARHSP1 CBX2 CBX4 CBX8 CCDC126 CCNB1 CCNE2 CCNF CDC42BPG CDC42EP4 CDCA2 CDK5R1 CDKN1A CDR2L CHKA CIC CKAP2 CKS2 CSRNP1
CXADR CXXC5 CYTH1 DBP DDIT4L DDX17 DGCR2 DNAJA1 DNAJA4 DNAJB1 DOLPP1 DTX4 DUSP6 DUSP7 DYNLL1 EEIG2 EGR1 EHD2 EIF3CL EPHB3 EPN3 ERF ESRP1 EXD2 FAM110C
FAM111B FAM13B FAM217B FAM76B FBXO5 FGFR2 FGFR3 FOS FTL FZD7 GAS2L1 GATA2 GJA3 GPATCH1 GPATCH11 GSE1 H1-0 H1-10 H2AX HES1 HEXIM1 HNRNPDL HOXA9 HSPA1B HSPA8
HSPH1 ID1 ID2 IER2 IER5L ING5 INTS6 JAG2 JMJD6 JPH1 KANK2 KAT6B KDM3A KIAA0513 KIF18B KIF20A KIFC1 KITLG KLF13 KLF2 LASP1 LCORL LDB1 LFNG LIN54
LNX2 LPAR5 LRRC8E LUC7L3 LZTS1 LZTS2 MAP3K3 MAST3 MAT2A MBD3 MDM2 MEPCE MIDN MKNK2 MSL1 NAB2 NACC2 NCKAP5L NCOA3 NFATC3 NHERF1 NKX6-1 NOTCH1 NR2F2 NR2F6
NRBP1 OSBPL11 OSGIN1 PAFAH1B1 PAK6 PCDHAC2 PCF11 PCYOX1 PDE4DIP PDGFA PDPK1 PHF13 PHLDA2 PHLDA3 PIDD1 PIK3C2B PIP4K2B PLEKHO2 POLR2A PPARA PPM1D PPP1CC PPP1R10 PPP1R9B PRAG1
PTCH1 RAB3A RAB3D RCAN3 RCOR1 RCOR2 RDH10 RGS2 RP11-244H3.4 RP11-903H12.5 RPUSD1 RRM2 RSBN1L RXRA SACK1D SAPCD2 SDC1 SERPINH1 SERTAD1 SERTAD3 SFXN3 SGO2 SKI SLC16A3 SLC25A29
SLC25A46 SLC2A1 SLF2 SOCS3 SOX12 SP4 SPATA2L SRSF2 SRSF3 SRSF6 SRXN1 SUOX TAOK2 TENT4B TESK1 THRA TNFRSF12A TNRC6C TOB1 TOR4A TP73 TPRN TRAM2 TRIM24 TUBB3
TUBB4A TUBB4B UBTD2 UBTF UHRF1 URGCP VASN WSB1 XKR8 ZBTB4 ZBTB7A ZCCHC14 ZCCHC2 ZCCHC24 ZHX1 ZIC2 ZMYM3 ZNF318 ZNF367 ZNF395 ZNF488 ZNF503 ZNF579 ZNF652 ZNF654
